CPC001 VCAP 24H-gr 127935 hydrochloride-10.0
Homo sapiens, Enrichr library LINCS L1000 Chem Pert

Set type: genes differentially expressed after treatment with a drug or compound
Resource: https://clue.io/

Up-regulated or higher (24):
- ABL1 (ABL proto-oncogene 1, non-receptor tyrosine kinase)
- AKT1 (AKT serine/threonine kinase 1)
- ARHGAP28 (Rho GTPase activating protein 28)
- ARIH1 (ariadne RBR E3 ubiquitin protein ligase 1)
- BATF (basic leucine zipper ATF-like transcription factor)
- CA12 (carbonic anhydrase 12)
- CACYBP (calcyclin binding protein)
- CBFA2T2 (CBFA2/RUNX1 partner transcriptional co-repressor 2)
- CDK2 (cyclin dependent kinase 2)
- CDKN2D (cyclin dependent kinase inhibitor 2D)
- CHRDL1 (chordin like 1)
- CLPX (caseinolytic mitochondrial matrix peptidase chaperone subunit X)
- DNAJC9 (DnaJ heat shock protein family (Hsp40) member C9)
- DSG2 (desmoglein 2)
- EP400 (E1A binding protein p400)
- GNB5 (G protein subunit beta 5)
- HMOX1 (heme oxygenase 1)
- INF2 (inverted formin 2)
- KLHL26 (kelch like family member 26)
- MSH6 (mutS homolog 6)
- NAXD (NAD(P)HX dehydratase)
- NRG1 (neuregulin 1)
- SASH3 (SAM and SH3 domain containing 3)
- TMEM106C (transmembrane protein 106C)

Down-regulated or lower (5):
APEH, EIF4EBP1, EED, PPP1R14B, DAXX
